Organism: Homo sapiens
Source: Harmonizome dataset Tahoe Therapeutics Tahoe 100M Perturbation Atlas
Set type: drug perturbation
Association: gene-drug perturbation associations by differential expression of gene following drug perturbation
Measurement: gene expression by RNA-seq

Increased expression (100):
- FAM13A (family with sequence similarity 13 member A)
- GBE1 (1,4-alpha-glucan branching enzyme 1)
- MYCN (MYCN proto-oncogene, bHLH transcription factor)
- UBR5 (ubiquitin protein ligase E3 component n-recognin 5)
- PCBP2 (poly(rC) binding protein 2)
- DST (dystonin)
- ITPRID2 (ITPR interacting domain containing 2)
- DPH6 (diphthamine biosynthesis 6)
- ZNF148 (zinc finger protein 148)
- EYA1 (EYA transcriptional coactivator and phosphatase 1)
- BNIP3L (BCL2 interacting protein 3 like)
- PDE4D (phosphodiesterase 4D)
- NCOR2 (nuclear receptor corepressor 2)
- SEPTIN9 (septin 9)
- VEGFA (vascular endothelial growth factor A)
- EGLN1 (egl-9 family hypoxia inducible factor 1)
- CDH10 (cadherin 10)
- RPL4 (ribosomal protein L4)
- NFE2L1 (NFE2 like bZIP transcription factor 1)
- LUC7L3 (LUC7 like 3 pre-mRNA splicing factor)
- RPL3 (ribosomal protein L3)
- YEATS2 (YEATS domain containing 2)
- PELI1 (pellino E3 ubiquitin protein ligase 1)
- CSNK1A1 (casein kinase 1 alpha 1)
- BNIP3 (BCL2 interacting protein 3)
- ERRFI1 (ERBB receptor feedback inhibitor 1)
- TAF15 (TATA-box binding protein associated factor 15)
- RAD51B (RAD51 paralog B)
- PFKP (phosphofructokinase, platelet)
- AGAP1 (ArfGAP with GTPase domain, ankyrin repeat and PH domain 1)
- SSBP3 (single stranded DNA binding protein 3)
- TRIM25 (tripartite motif containing 25)
- EEF1A1 (eukaryotic translation elongation factor 1 alpha 1)
- PLEKHA2 (pleckstrin homology domain containing A2)
- ANO6 (anoctamin 6)
- FAM219A (family with sequence similarity 219 member A)
- PTEN (phosphatase and tensin homolog)
- ZNF292 (zinc finger protein 292)
- IGSF9B (immunoglobulin superfamily member 9B)
- CDK19 (cyclin dependent kinase 19)
- GIGYF2 (GRB10 interacting GYF protein 2)
- SLC2A3 (solute carrier family 2 member 3)
- MDM2 (MDM2 proto-oncogene)
- NGLY1 (N-glycanase 1)
- C1D (C1D nuclear receptor corepressor)
- SLC35F5 (solute carrier family 35 member F5)
- LRBA (LPS responsive beige-like anchor protein)
- ARHGAP9 (Rho GTPase activating protein 9)
- SLCO4A1 (solute carrier organic anion transporter family member 4A1)
- AFDN (afadin, adherens junction formation factor)
- ADGRB3 (adhesion G protein-coupled receptor B3)
- LRRFIP1 (LRR binding FLII interacting protein 1)
- PDK3 (pyruvate dehydrogenase kinase 3)
- HNRNPA1 (heterogeneous nuclear ribonucleoprotein A1)
- NPM1 (nucleophosmin 1)
- SLC6A6 (solute carrier family 6 member 6)
- KCTD3 (potassium channel tetramerization domain containing 3)
- MAP3K1 (mitogen-activated protein kinase kinase kinase 1)
- PDGFC (platelet derived growth factor C)
- RNF144A (ring finger protein 144A)
- TBX2 (T-box transcription factor 2)
- ZNF160 (zinc finger protein 160)
- ARB2A (ARB2 cotranscriptional regulator A)
- STAT1 (signal transducer and activator of transcription 1)
- GPCPD1 (glycerophosphocholine phosphodiesterase 1)
- ANK2 (ankyrin 2)
- PCBP3 (poly(rC) binding protein 3)
- ENO2 (enolase 2)
- CDC42BPA (CDC42 binding protein kinase alpha)
- ZNRF1 (zinc and ring finger 1)
- ANKRD11 (ankyrin repeat domain 11)
- PPFIBP1 (PPFIB scaffold protein 1)
- DYNC2H1 (dynein cytoplasmic 2 heavy chain 1)
- CCNC (cyclin C)
- FNIP1 (folliculin interacting protein 1)
- NBAS (NBAS subunit of NRZ tethering complex)
- MTSS2 (MTSS I-BAR domain containing 2)
- TNIP1 (TNFAIP3 interacting protein 1)
- ABCA5 (ATP binding cassette subfamily A member 5)
- DNMBP (dynamin binding protein)
- RARA (retinoic acid receptor alpha)
- CABIN1 (calcineurin binding protein 1)
- AGPAT5 (1-acylglycerol-3-phosphate O-acyltransferase 5)
- UCHL1 (ubiquitin C-terminal hydrolase L1)
- PCTP (phosphatidylcholine transfer protein)
- PLEKHA4 (pleckstrin homology domain containing A4)
- METTL15 (methyltransferase 15, mitochondrial 12S rRNA N4-cytidine)
- PHLDA1 (pleckstrin homology like domain family A member 1)
- MEIS1 (Meis homeobox 1)
- SFPQ (splicing factor proline and glutamine rich)
- RPS12 (ribosomal protein S12)
- STC2 (stanniocalcin 2)
- UBR4 (ubiquitin protein ligase E3 component n-recognin 4)
- ARHGAP21 (Rho GTPase activating protein 21)
- SPRED1 (sprouty related EVH1 domain containing 1)
- SLITRK6 (SLIT and NTRK like family member 6)
- ZNF395 (zinc finger protein 395)
- LONP1 (lon peptidase 1, mitochondrial)
- EIF4B (eukaryotic translation initiation factor 4B)
- KIAA1671 (KIAA1671)

Decreased expression (100):
IGF2, GAPDH, NRG1, VIM, HSPA5, RPS6, LSAMP, VCL, EXT1, PTMA, RBMS3, NALF1, SYT1, FMN1, RPL35A, TPT1, MAP1B, RPL19, ACTG1, EIF1, IER3, RPL23, RPL34, HSP90AA1, ARIH1,
RPL38, HNRNPC, COL1A1, NUCKS1, HSP90B1, TMSB10, RPS24, FTL, ARID4B, BMPR2, THSD4, PDIA3, CCND1, LMNA, PTK2, PLEKHA5, ASH1L, HIP1, SMURF2, H3-3B, GULP1, PACS1, KDM3A, ZFAND3, CPED1,
S100A6, RPLP1, TLE4, MBD5, IARS1, EGR1, LRFN5, RPLP0, BPTF, NCAM2, NFAT5, ZNF804A, AKT3, MED13, HDLBP, TPR, CD36, CEP350, SLIT2, RPS19, PPM1D, MARCKS, RSL1D1, TPST1, ZSWIM6,
RAB7A, WAC, CDK12, SCD, CRH, TMTC2, RBPJ, NPEPPS, SMARCE1, FBXO11, RAB1A, MYO6, LINGO2, ARF1, SPAG9, GPATCH8, LCORL, DSTN, PTPRK, NME2, WDR45B, KPNB1, RPL26, TAF1D, HAND2

Gene set: Ivabradine (hydrochloride)_CHP-212
Ivabradine (hydrochloride) perturbation in CHP-212 cell line (Tahoe Therapeutics)
